# CPC002 HA1E 24H-tranilast-10.0

Organism: Homo sapiens
Source: Enrichr library LINCS L1000 Chem Pert
Set type: genes differentially expressed after treatment with a drug or compound
Resource: https://clue.io/

Up-regulated or higher (184):
ACD ACLY ACTL7A ADAR ADCY9 ADRA1A AKAP13 ALDH9A1 ALDOA ALOX5AP ANKRA2 AOX1 APMAP ARHGEF12 ARHGEF18 ARID4B ASAP2 ATF1 ATG3 ATP2B1 BAG3 BEX4 BNIP3 BRD3OS CACNB1
CCDC86 CCP110 CDC14B CEP76 CFAP68 CLEC1B CLIP1 COPS7B COPS8 CPD CPOX CPSF4 CROCCP3 CRTAP CTNNAL1 CXCR4 CXCR5 DNAI2 DNAJB4 DYNC1LI2 DYRK3 ELOVL6 ENPP1 ETF1 ETS1
FASTKD5 FBXO21 FBXO9 FOXM1 GAPDH HACL2 HLA-DRA HMGA2 HMOX1 HNRNPH3 HSPG2 HTR5A HUNK HUS1 ID3 ID4 IDH3A IDUA IFT81 IGFALS IGHMBP2 IL16 IL17RB ITCH ITGA2B
ITGB1BP1 ITPR1 ITSN1 ITSN2 KAT8 KATNA1 KBTBD2 KCNMA1 KCNQ1 KDM4C KDM5B KIAA0509 KLHL26 KLHL9 KRAS L1CAM LDLRAP1 LIG3 LIN7A LMX1B LOX LOXL2 LPAR2 LPCAT4 LRP3
LRTM1 LSM14A MAB21L1 MAPK14 MARS1 MAT2A MFNG MLEC MLN MOG MPZL1 MTHFD2 NOLC1 NPAS1 NPDC1 NPEPL1 NR4A3 NRXN2 NTRK2 OPRM1 OR10J1 P2RY13 P2RY14 P2RY2 PAH
PATJ PAX4 PCNA PDGFRL PGAM1 PHKA1 PKLR PLCE1 PLEKHH3 PNP POLR2I POU4F2 PPIC PRDM1 PRKCI PROM1 PRPF18 PRPF4 PRPSAP2 PTPN22 RB1 REEP4 RENBP RPA1 RPAIN
RPS6KB1 RREB1 SMC3 SNAP25 SPICE1 ST8SIA2 STUM SYNRG TAPBPL TBC1D1 TBX10 TERF1 TFCP2 TGFBR2 TGM2 TJAP1 TM4SF1 TNFRSF9 TRAPPC6A TRPV6 TULP2 TXNRD1 UBR7 USP15 WASHC4
WDR7 WSB1 YRDC ZFAND5 ZNF10 ZNF335 ZNF33B ZNF492 ZNRF4

Down-regulated or lower (96):
- ATPAF2 (ATP synthase mitochondrial F1 complex assembly factor 2)
- ERG (ETS transcription factor ERG)
- COL8A1 (collagen type VIII alpha 1 chain)
- GULP1 (GULP PTB domain containing engulfment adaptor 1)
- HDGFL3 (HDGF like 3)
- NXT1 (nuclear transport factor 2 like export factor 1)
- CNTNAP1 (contactin associated protein 1)
- DKFZP547G183
- AIMP2 (aminoacyl tRNA synthetase complex interacting multifunctional protein 2)
- ZNF862 (zinc finger protein 862)
- KIF5C (kinesin family member 5C)
- ILK (integrin linked kinase)
- C6orf62 (chromosome 6 open reading frame 62)
- NRIP1 (nuclear receptor interacting protein 1)
- AP3S2 (adaptor related protein complex 3 subunit sigma 2)
- BABAM2 (BRISC and BRCA1 A complex member 2)
- B3GALT2 (beta-1,3-galactosyltransferase 2)
- GTPBP4 (GTP binding protein 4)
- PVRIG (PVR related immunoglobulin domain containing)
- PUM2 (pumilio RNA binding family member 2)
- ACTL8 (actin like 8)
- DENR (density regulated re-initiation and release factor)
- BCAT1 (branched chain amino acid transaminase 1)
- DOK4 (docking protein 4)
- AKR1C1 (aldo-keto reductase family 1 member C1)
- DFFB (DNA fragmentation factor subunit beta)
- GP9 (glycoprotein IX platelet)
- SPX (spexin hormone)
- ARF1 (ARF GTPase 1)
- CCNF (cyclin F)
- CSNK1G1 (casein kinase 1 gamma 1)
- AFM (afamin)
- AGAP2 (ArfGAP with GTPase domain, ankyrin repeat and PH domain 2)
- CSTF1 (cleavage stimulation factor subunit 1)
- HCG4 (HLA complex group 4)
- EID1 (EP300 interacting inhibitor of differentiation 1)
- TMED10 (transmembrane p24 trafficking protein 10)
- CDH2 (cadherin 2)
- BLK (BLK proto-oncogene, Src family tyrosine kinase)
- GPATCH8 (G-patch domain containing 8)
- CSH1 (chorionic somatomammotropin hormone 1)
- ARMH3 (armadillo like helical domain containing 3)
- CYB5R4 (cytochrome b5 reductase 4)
- COL19A1 (collagen type XIX alpha 1 chain)
- EHF (ETS homologous factor)
- CYTL1 (cytokine like 1)
- CPN1 (carboxypeptidase N subunit 1)
- CHI3L1 (chitinase 3 like 1)
- PRKAR1B (protein kinase cAMP-dependent type I regulatory subunit beta)
- ZNF287 (zinc finger protein 287)
- TNFRSF4 (TNF receptor superfamily member 4)
- FH (fumarate hydratase)
- TOP2A (DNA topoisomerase II alpha)
- BBX (BBX high mobility group box domain containing)
- CAPRIN2 (caprin family member 2)
- HSD17B12 (hydroxysteroid 17-beta dehydrogenase 12)
- CAPNS1 (calpain small subunit 1)
- GGA1 (golgi associated, gamma adaptin ear containing, ARF binding protein 1)
- DTNB (dystrobrevin beta)
- KLF3-AS1 (KLF3 antisense RNA 1)
- CAPZB (capping actin protein of muscle Z-line subunit beta)
- CPS1 (carbamoyl-phosphate synthase 1)
- CYP3A7 (cytochrome P450 family 3 subfamily A member 7)
- CCR9 (C-C motif chemokine receptor 9)
- AURKA (aurora kinase A)
- GNB5 (G protein subunit beta 5)
- DHRS2 (dehydrogenase/reductase 2)
- DEPDC1 (DEP domain containing 1)
- HADHA (hydroxyacyl-CoA dehydrogenase trifunctional multienzyme complex subunit alpha)
- GATA3 (GATA binding protein 3)
- BCL7A (BAF chromatin remodeling complex subunit BCL7A)
- CALCOCO1 (calcium binding and coiled-coil domain 1)
- DNAJC22 (DnaJ heat shock protein family (Hsp40) member C22)
- CENPM (centromere protein M)
- FAM215A (family with sequence similarity 215 member A)
- ADM (adrenomedullin)
- EHD2 (EH domain containing 2)
- ASMTL-AS1 (ASMTL antisense RNA 1)
- DEXI (Dexi homolog)
- FXYD5 (FXYD domain containing ion transport regulator 5)
- HRH3 (histamine receptor H3)
- CEP83 (centrosomal protein 83)
- DNAH3 (dynein axonemal heavy chain 3)
- DEPDC5 (DEP domain containing 5, GATOR1 subcomplex subunit)
- ADCY2 (adenylate cyclase 2)
- EEF1D (eukaryotic translation elongation factor 1 delta)
- GNAQ (G protein subunit alpha q)
- BAX (BCL2 associated X, apoptosis regulator)
- ARTN (artemin)
- GRWD1 (glutamate rich WD repeat containing 1)
- CNPY2 (canopy FGF signaling regulator 2)
- PPIG (peptidylprolyl isomerase G)
- HNRNPA1 (heterogeneous nuclear ribonucleoprotein A1)
- DSCR4 (Down syndrome critical region 4)
- CAPRIN1 (cell cycle associated protein 1)
- CRYAB (crystallin alpha B)
